Gene list: Methotrexate-27 mg/kg in Corn Oil-Rat-Liver-1d
Species: Rattus norvegicus
Database: Enrichr library DrugMatrix
Set type: genes differentially expressed in rat or human cells and tissues after a compound
Resource: https://ntp.niehs.nih.gov/drugmatrix/

Up-regulated or higher (275):
Nudt4, Rcl1, Klf9, Cp, Gnpnat1, Nit1, Cebpa, Slc37a4, Nit2, Mat1a, Asgr1, Xylb, Eci3, Gdi2, Cd302, Got2, Tm4sf4, Pacc1, Cbs, Churc1, Dio1, Gc, Sult1e1, Cnot2, Gldc,
Tsku, Ang, Farsb, Irf7, Tnf, Ppp1cc, Ppp1ca, Tarbp2, Cideb, Serpina3n, Cmpk1, Psmd6, Dnajc3, Arg1, Bsg, Tns1, Ephx2, Echs1, Pfkfb1, Fth1, Gk, Pemt, Camk1, Ube2l6, Usp18,
Psmd13, C9, Arf4, Kmt2b, Cdo1, Fetub, Araf, Hand1, Baat, SULT1C1, Serpina10, Park7, Rps20, Fah, Serpina3c, Mrpl27, Lamp2, Psma6, Slc25a20, Acox1, Rab29, Rab11a, Bach1, Imp3, Pbld1,
Gbe1, Prodh1, F10, Sdc2, Prdx1, Orm1, Fmo1, Abhd14b, Unc5a, Ei24, Sephs2, Slc22a18, Gabarap, Mtch2, Arf5, Dgat2, Adtrp, Ace, Serpina3m, Grpel1, Slc66a2, Apoa1, Cyp2a2, Dexi, Bri3,
Oaf, Ndufb8, Jagn1, Rraga, Agt, Pc, Stard10, Atp5mc1, Hp, Selenow, Aspg, Pccb, Nedd4, Agxt2, Sod1, Kynu, Itih3, Ftcd, Tuba1b, Nupr1, Psmd3, Hpn, Cyp17a1, Sert1, Alb,
Tat, Sult2a1, Zfp36l1, Fcgrt, Comt, Irf9, Brd2, Hspb8, Acaa1b, Ndufa5, Sult1a1, Ndufs7, Btf3, Gchfr, Gamt, Ywhag, Crem, Cyp3a23-3a1, Psma1, Stat1, Proc, Eif4a1, Mrpl18, Uqcrh, Lrp11,
Mgat1, Pacsin3, Slc25a30, Mgat3, Ndufb11, LOC679725, Raly, Stat2, Msrb1, G0s2, Fbp1, Mpc1, Smpd1, Cox7a2l, Gys2, Sdf4, Gstp1, Mcee, Slc10a1, Slc25a25, Rnase4, Dpys, Clp1, Fgb, Stap2,
Hsd17b6, Mtarc1, Higd2a, RGD1565157, Akap4, Ndufb7, St3gal6, Oas1k, Gjb1, Id3, Ctss, Tmem205, Sds, Tmem256, Cyp3a18, Tpsb2, Stmp1, Manf, Eif2s2, Hhex, Pxmp2, RGD1309362, Cenpi, Rdh16, Hmg20b,
As3mt, Dmgdh, Ahcy, Gnmt, Nipsnap1, Psmb7, Trappc6a, Icam1, Slc2a2, Fn1, Gckr, Ubl4a, Asgr2, Mbl1, Ndufs2, Cisd1, Apoa5, Tmt1a, Fmo3, Pts, HSD3B, Sdhd, Cdc50a, Apcs, Qprt,
Cth, Trim28, Serping1, Hoga1, Atp5po, Atp5mf, Kdelr1, Helz2, Csde1, Lamtor2, Gemin6, Polr2i, Rpl6, Hsbp1, Cdc42, Slc27a2, Isoc2b, Gprc5c, Cops9, Glyatl2, Ppa1, Timm23, Khk, Mpst, Ttn,
Rps19, Pon1, Psma2, Sar1b, Cyp7a1, Cycs, Phlda3, Smim14, Atp5f1d, Lcat, Klkb1, Acyp1, Dhrs1, Enpp2, Rpl39, Rnasek, A2m, Hacl1, Scp2, Copb2, Plg, Nrbp2, Pck1, Emc3, Mst1

Down-regulated or lower (325):
Aadat, Abca8a, Abcb11, Abcb6, Abi1, Acaa2, Acadl, Acadm, Acly, Acox2, Acsl1, Acss2, Actl6a, Acy1, Adh1c, Adipor2, Adora3, Adss2, Aifm1, Akr1a1, Akr7a3, Alas2, Alcam, Aldh3a2, Aldh6a1,
Anapc5, Ankrd13c, Anp32a, Aox1, Ap2m1, Apoc1, Apoe, Arap1, Asic3, Atp5mc2, Atp5mc3, Bcap31, Bkgd, Btbd1, C13h1orf115, C18h18orf32, C1qbp, C2, C4bpb, Ca3, Cavin3, Ccl6, Cd14, Cd1d1, Cd74,
Cdk1, Cdkn1a, Cdv3l1, Cela1, Cept1, Ces1c, Ces1e, CES5, Cisd3, Clpx, Cmbl, Cnn3, Copa, Cops4, Copz1, Cox5a, Cpb2, Cpn1, Cpq, Cpt1a, Creg1, Creld2, Csad, Ctla2a, Ctsf,
Cxcl12, Cxcl9, Cyb5a, Cyp1a2, Cyp2c11, Cyp2c22, Cyp2c6, Cyp2e1, Cyp2f4, Cyp4f6, Cyp51, Dab2ip, Dctpp1, Ddc, Depp1, Diaph1, Dnajc15, Dnpep, Dpagt1, Dram2, Dus1l, Dusp3, Dync1li2, Dynlt3, Ece1,
Echdc2, Eef1b2, Egfr, Eif2s1, Eif5, Emc10, Enc1, Ephx1, Erlin1, Fabp1, Fabp7, Fads1, Fads2, Fahd2a, Fasn, Fbxw5, Fcna, Furin, G6pc1, Gars1, Gda, Gjd2, Glod5, Gpat4, Gpha2,
Grhpr, Gsr, Gsta2, Gstm1, Gsta3, Gstt3, Gucy1b2, Gusb, H1f0, Hacd2, Hadh, Hadhb, Hao2, Herpud1, Hmga2, Hmgn1, Hnrnpm, Hprt1, Hrg, Hsd17b2, Hspa5, Hspe1, Ibsp, Idi1, Inmt, Insig2,
Ip6k1, Itih4, Kank1, Kcna2, Kdelr2, Pnp, Kmo, Lage3, Lamtor1, Ldha, Ldhal1, Lman1, LOC120101643, LOC302085, Ltap1, Mag, Maob, Map2k5, Mdh2, Me1, Mgat4b, Mgmt, Mgst1, Micos10, Mif,
Mrfap1, Mrpl28, Mrps35, Mrps5, Msmo1, Mtarc2, Mvd, Mvk, Napa, Nedd8, Nfe2l2, Nlgn2, Nop9, Npc2, Npm1, Nqo1, Nr1h4, Nrep, Nsun2, Nt5e, Osgin1, P4hb, Pabir1, Pah, Papss2,
Parp16, Pdia5, Pecr, Perp, Pgap2, Pgk1, Pgrmc1, Phb2, Pitpnb, Pkdcc, Pklr, Pmpca, Pmvk, Pon2, Popdc2, Prodh2, Prph, Prps1, Psma4, Psmb10, Psmb3, Psmc4, Psmd2, Psmd9, Psme1,
Psme2, Puf60, Pxmp4, Rab38, Rack1, Ran, Rarres2, Rbbp7, Rbm8a, Rbp1, Retsat, Rexo2, RGD1564906, Rida, Rita1, Rpl10, Rpl10a, Rpl12, Rpl23, Rpl32, Rps11, Rps15, Rps17, Rps3a, Rps6,
Rps8, Rpsa, Rrp7a, RT1-Da, S100a9, Samm50, Sc5d, Sdcbp, Secisbp2l, Selenop, Serf2, Serpind1, Sf3b2, Shmt2, Slc22a1, Slc25a10, Slc39a8, Slco2b1, Snx3, Sparc, Spcs3, Srd5a1, Srp68, Srsf5, Stac3,
Stk10, Stmn1, Stt3b, Sub1, Sypl1, Tacr1, Tagln2, Tbce, Tcp1, Tent2, Terf2ip, Tfam, Tle5, Tln1, Tm9sf2, Tmed10, Tmed9, Tmem150a, Tmem176a, Tmem97, Tmpo, Tollip, Tprg1l, Tpt1, Tram1,
Tsc22d1, Tst, Tubb4b, Tubb5, Txn1, Txnip, Tyrobp, Ubl3, Ugdh, Ugp2, UGT1A6, Ugt2b15, Urah, Urod, Uso1, Vdac2, Vps51, Wbp1l, Wbp2, Xpo7, Ybx3, Zfp260, Zfp354a, Znrf1
